Set: LITAF KD human GSE42174 sample 2767
Species: Homo sapiens
Database: Enrichr library Gene Perturbations from GEO
Study: GSE42174
Set type: genes differentially expressed after knockdown, knockout, mutation or overexpression of the named gene
Resource: http://www.ncbi.nlm.nih.gov/geo/

Up-regulated or higher (363):
NSMCE1, EIF3L, NUSAP1, BTK, EIF2S2, FAM162A, PRC1, MKRN1, PGM1, NHP2, RPL3, MORF4L1, UHRF2, DDX21, RBM4, OSBPL9, CDC40, NUF2, RPL14, ATF4, HSBP1, RACK1, TDP2, PTTG1, NXN,
TTK, POMP, EIF4G2, HLA-DRA, EIF2A, PSMA1, PNPLA8, SRP9, MAPRE1, SMAD1, APEX1, TCL1A, FYTTD1, DBF4, RAD51AP1, GLYR1, TRIM73, MATR3, PBK, CD24, DYNLL1, NDC80, UBE2S, PET100, SELENOF,
SMNDC1, HMMR, MID1IP1, MYD88, CCT5, RPL7A, KIF20A, CENPF, PDHB, MRPL32, MSMO1, AP2M1, GMFG, KIF11, SLC35E3, SRSF2, SPCS2P4, RPS15, CSE1L, RPL15, PIK3CG, ARL6IP1, GLA, XRCC6, NPM1,
CCT4, SNRPB2, KDM3A, ANP32E, MT-CO2, SNRPD2, DYNLT1, RCSD1, SERBP1, XRCC5, MCM7, ATP1B3, CCT8, DAP3, CCT3, RAC1, POLB, RPS27A, DEPDC1B, TCL1B, CACYBP, BTN3A2, ID3, SQLE, PSME1,
DPYSL2, CKS2, ADI1, MMADHC, BYSL, SACK1D, C1D, AIDA, PSMA5, IGLL1, ARL5A, RIMS3, CCT2, OFD1, PPIL1, PTMAP5, RPLP0, SNRPD1, MAN1A1, PAIP2, POLR2K, TUBA1A, ZNHIT1, KPNA2, PUM1,
BUB1B, GTF3C2, ILF2, UFC1, CCT7, ATP5MK, H3P6, ADA, NME1, HSP90AA1, NAA50, HMGN3, MYCBP2, GALNT7, RPL10, DDX47, NOP10, NARS1, HMGCR, MAP3K1, SLC25A3, EBF1, RBM23, NARF, CHAMP1,
RACGAP1, STAG2, PGAM1, TPX2, UBB, PARK7, UBE2J1, YWHAG, SAP18, NDUFS5, C2orf69, ZNF22, HSPH1, H2AZ2, MAEA, MAD2L1, HSPD1, YWHAQ, RABGGTB, DDX1, SEC24B, TMEM167A, UQCRH, GDI2, SON,
SLTM, PRMT5, BCAT1, NACA, RRM2, TCERG1, ELOC, RBMX, RNF138, H3-3B, NIPSNAP2, BNIP3, BNIP3L, COX6B1, FDFT1, MRPS33, GAPDH, VPREB1, RPS14P3, GLCCI1, TOP2B, EMC4, ICE1, SEPHS2, ACSL3,
INTS8, DNM1L, OIP5-AS1, CSRP2, DTL, COX7A2, GPSM1, RPS5, TRIAP1, POLR2B, RPL31, POLR2L, ATP5F1A, TPI1, ATOSA, PGK1, SNRPB, UBE2E3, RPL36A, LAPTM4A, RPLP0P6, HNRNPH3, PARP4, SLC38A1, ASPM,
MIR17HG, FBL, ARPC3, NPTX1, HSPE1, GPBP1, RPL36AL, EIF1AX, H2AZ1, KIF14, CDKN1B, IAH1, GAS5, RPL11, SNRPD3, UGP2, STK24, GPR18, SMC4, KARS1, TRIM22, SPDL1, ENO1, PUDP, LBR,
DNAJA1, HSPA8, DKC1, PNP, HMGN4, H4C3, ZNF146, UBA3, CENPE, SF3B1, IMPA1, NDUFA5, VPREB3, MIF, ATP5PD, PSME2, PSMB1, QARS, ACADM, TIMM8B, ANKRD46, DLGAP5, IFITM2, SNRPG, IFI16,
BLOC1S6, UBE4A, RUMY4, MRPS27, SYNE3, CKS1B, GLRX5, MRPS24, LDHA, PKM, HLA-DRB5, GLO1, NDUFB8, NDUFA1, UBC, SRRT, MRPL36, NOL11, TFRC, XPO1, SARAF, PIK3AP1, MDH1, ZNF91, GNG10,
ARHGDIB, HIF1A, ARHGEF18, CPNE2, PRDX4, MELK, ETF1, RSL1D1, SOX4, GPI, TMSB10, PDCD10, RTRAF, PPP1CB, LOC100129361, ALDOA, CCNB1, CD38, STIL, PSMA6, ALDH9A1, GBE1, INSIG1, ZNF184, MRFAP1,
IPO7, ATP5MG, MGME1, DDX5, WDR82, COPS5, MME, KIF2C, ATP5PB, GLRX, NEK7, NOP53, AKAP12, NPTN, CDC20, AURKA, SLC38A2, DDIT4, SH3BGRL, HLA-DPA1, RPL7L1, RPL29, UBA2, DKFZP451A211, DNTTIP2,
PPA1, FAU, MORF4, C19orf53, IFT57, RPS25, PSMC2, RTN4, PTMA, MOB4, ACP1, UBL5, WASF1

Down-regulated or lower (237):
FTH1P5, HINT1, HLA-C, CDK4, TXNDC5, RPS13, LYN, FAM161B, IRF8, CCT6A, RPL27A, KIAA0894, SETP4, RANBP1, MTHFD2, NONO, EEF2, EIF5A, AKR1B1, SLC3A2, RPL12, CUTA, CD37, VDAC2, MRPL49,
PRR11, LSM14A, CORO1A, EIF3H, YWHAZ, EPB41L4A-AS1, HMGA1, TBCA, SHMT2, ATIC, NAP1L1, ODC1, RPS23, AARS1, RPL13AP6, SIT1, RPL17, EEF1A1, RPL32, SSRP1, FKBP5, PCBP2, ATF5, SH2B2, WARS1,
RPL13A, RPL39, SRP14, NDUFS6, UFD1, RPL5, ASS1, HLA-DQA1, IMPDH2, HERPUD1, RPL19, RPL28, EMG1, LOC100507625, FKSG49, ACTG1, FAM107B, RPL6, NSUN5, CD83, GTF2H3, LOC100129447, ALYREF, RPLP1, SLC22A3,
TMEM230, RPL10A, UCHL3, CBX5, ANAPC16, LOC100507328, NFKB1, TPT1, MIR1244-3, UQCR10, MCM3, RPL7, PCNA, RPS2, ADRM1, NUTF2, MT-ND4, CD72, TFDP1, SWAP70, SMS, CDC25B, NACA4P, SLC35E1, TMA7,
CD70, TIFA, MACROH2A1, SORL1, SLC35D4, IFNGR2, DUSP22, GAR1, B2M, EIF2S3, PKD1P1, EIF4H, CTBP1, PFN1, GNB1, RPS27, RAD23B, RPS4X, TBL1XR1, XPOT, QNG1, RPS20, GINS1, NFKBIZ, FBXW12,
ASF1B, PSMB4, IRAG2, RPL34, PGF, PARP1, MALAT1, MS4A1, PRIM1, CPSF4, NUCKS1, RPS8, CENPM, DBT, PLEKHA2, ARPC1B, TALDO1, LCP1, RPS28, RPL37A, HLA-B, CS, RPS17, PPIB, EEF1A1P9,
HMGB2, PRMT1, NOTCH2NLA, COA8, IER5, CSNK2B, SLC25A5, PFDN2, SET, CDK13, ACTB, TUBB, COLCA1, RMI2, BACH2, CSK, SLC20A1, NME1-NME2, RNPS1, HLA-E, RPS7, NFKBIA, PRDX1, CD69, RBBP4,
CXXC5, CMBL, MT-CO1, HLA-A, FTH1, ZNF721, RPS16, MYC, CYAT1, CEBPB, RPL36, GARS1, TRIB3, RPL27, FTL, COX6C, LOC100190986, LSM6, POLE3, GNAS, RPS21, PMAIP1, RPL30, EIF3G, LITAF,
PDE4C, TNFAIP3, NDUFB2, CCDC152, NSUN5P2, ALDH5A1, DCAF6, PDCD4, HNRNPK, SNHG8, LAPTM5, CYC1, DUT, PABPC1, ZNF160, MKNK2, LOC100134445, UBE2C, HPRT1, TMSB4X, HNRNPA3, NRM, SMG1P3, LAT2, PLEK,
RPS15A, NPIPB5, GPX4, OPHN1, UCP2, IFI30, EIF1, SNHG6, MYBL2, FOLR1, RASEF, RPS3
